Gene set: Bavisant
Species: Homo sapiens
Database: Enrichr library LINCS L1000 Chem Pert Consensus Sigs
Set type: genes differentially expressed after treatment with a drug or compound
Resource: https://maayanlab.cloud/sigcom-lincs/#/Download

Up-regulated or higher (248):
ABAT ABHD4 ABHD6 ABLIM1 ACAT2 ACKR3 ACSBG1 ADGRL3 ADIRF ANK2 ANO1 AOC1 APOD ARHGEF40 ARHGEF6 ARL6IP5 ARMCX1 ARPP19 ASPN ASTN1 ATP1A2 BRINP3 BTG2 C1QBP C1S
C3 CADM1 CALML5 CAP1 CAPN6 CCL4 CCNB1 CCND2 CDC20 CDO1 CENPF CFD CHIC2 CHMP6 CITED1 CLEC11A CLTB COL14A1 COX7A1 CRABP1 CRYAB CSRP2 CTNNA2 DDX3Y DKK3
DLD DLK1 DNAJB6 DSC2 DST EDN3 EDNRB EIF1AY EIF5 ELOC ELOVL2 ENPP1 FABP4 FABP7 FADS2 FAM107A FAM169A FAR2 FBLN5 FBXO2 FEZ1 FGF1 G0S2 GABARAPL1 GAL
GAS1 GATM GINS1 GLA GLUL GNAS GOLGA8A GOLGA8H GPC3 GPM6B GPX3 GREB1 GRK5 GSTA4 GTPBP8 HEY1 HEY2 HIGD1A HMGCS1 HOMER3 HOPX HOXC6 HSBP1 HSPA8 HTRA1
IARS2 IER5 IFI27 IFI6 IFIT1 IGF1R IL17RB INAVA ITGB1BP1 ITM2A KDM5D KIF14 KLHDC8A KRT14 LAMP5 LANCL2 LEFTY1 LGALS1 LGI1 LMCD1 LMO2 LPL LRRN3 LSM5 LYN
LYPD3 MAB21L1 MAB21L2 MAF MAMLD1 MAST2 MATN2 MCAM MCM5 MEOX2 METRN MGP MPPED2 MRPL19 MRPS30 MSX1 MT1E MT1F MT1M MT1X MT3 MTUS1 MYBPC1 NAP1L2 NCALD
NDRG2 NES NFAT5 NFIB NIT2 NLGN4X NR2F2 NRCAM NSG1 NTRK2 NUDT9 OLFM1 OLFML2B OPN3 OXA1L PCLAF PCNA PCSK5 PDCD4 PDGFRL PDLIM2 PDZD2 PDZK1 PEG3 PEX11A
PHLPP1 PIP PKP1 PLA2G4C PLP1 PMP2 PMVK PNMA8A POLG2 POLR3G PPP1R13B PSMD6 PTHLH PTN PTPRZ1 PUF60 QPRT RAB29 RAB40B RASSF2 RBM34 RBP1 REEP1 RET RFTN1
RFX5 RGS5 RPS4Y1 S100A14 S100B SCG3 SCG5 SCGB1D2 SCGB2A2 SELENOP SEMA6A SERPINB5 SETD6 SFRP1 SFRP4 SGK1 SLC24A3 SLC27A2 SLC39A6 SOBP SOX10 SPARC SPARCL1 SQOR STAP2
STAR STXBP6 SYBU SYNM TAC1 TBX3 TCF7L1 TCN1 TENT5A TFF3 THBS4 TIMP4 TMEM176B TMT1A TNFAIP6 TOB1 TUBA4A TUBB2B TYMS TYRP1 UGT2B17 UNG VSNL1

Down-regulated or lower (242):
DCAF10, LAMP3, POLR2I, GNAI1, CD84, CLEC2B, CCR5, GLS, MMP12, NUPR1, HSD17B6, IL7R, CREB1, CCR2, LPAR6, DEPP1, CEBPG, ALOX5, FGFR3, EPB42, ENO2, ALAS2, GNG11, TOX3, PDZK1IP1,
FCN1, BLVRB, CYP1B1, DUSP5, PGGHG, CHI3L1, AKR1C2, GALNT3, CD27, MMP7, STXBP2, S100A9, DRAM1, NRP1, ELF3, CASP10, RHOB, TLR4, DCK, TNFAIP2, SLC35A3, PKD2, ITGA6, CXCL2, SRGN,
EMP3, SMAD1, CXCL3, DIPK1A, MPP1, CFB, SCML1, CHST15, JCHAIN, LTF, DEFB1, PTGES, CRYM, SLC25A24, QPCT, ZDHHC11, GNA11, SRC, DPYD, WFDC2, CIAO3, MYOF, CD1D, GJA1, ITGBL1,
SPP1, MTCL1, ITK, HSPA4, CCL20, SHMT2, TBC1D1, RGCC, CXCL5, SLC7A11, COG7, COBLL1, PDP1, HBD, STEAP1, COL6A3, PIEZO1, KCNN4, LTBP1, LY96, IFITM3, LAPTM4B, TIMM9, TFPI, SREBF1,
P3H2, HPGD, PPP1R3C, PPP1R15A, ACAP2, ADA2, OSBPL10, TSPYL5, SMC1A, LDLRAD4, MRPS2, SLC4A1, BASP1, FXYD2, PIGR, TGM2, ALCAM, CPA3, GIMAP4, PLBD1, MCTP1, CDC42EP3, CXADR, SMCO4, NXN,
COL5A1, BCL2L1, CLEC4A, RBM38, HACD1, TARBP1, LOX, OLFM4, NT5E, GSE1, CXCL1, OSMR, NNMT, GZMK, ABCC5, GDF15, KLF2, TFPI2, MALL, ZNF146, SSBP2, SLC7A1, SH3BP4, BAZ1B, TACSTD2,
TBL2, VAT1, TMEM158, AKR1C3, GSTP1, FCGR2B, SEL1L3, TGFBR2, NR3C1, CD8A, ETS2, ADM, FZD6, TMC5, CD48, RPL39L, PDGFC, SLC1A5, POU2AF1, BICC1, MAL, F13A1, SH3TC1, S100A8, SULT1C2,
ALDH1A1, LEF1, STAP1, MZB1, IL7, PRKCI, EVI2A, FAM3C, CYCS, TM9SF3, CHAC1, ASNS, MSMB, NFE2, CD3E, FUCA1, SLC35F2, SCN3A, IKBKE, ITPR3, ACVR1, IFITM2, FOLR1, TGFB1, COMMD3,
DNAJA3, GALNT14, CD2, VAV1, EIF2S3, PLXNB2, AQP3, SIRT3, GASK1B, PRDX4, TBC1D9, LST1, ID1, SDC4, ADAMTS1, CEMIP, SPOCK1, SLC3A2, COL11A1, STK39, CPVL, SEMA3C, SELENBP1, FBP1, TMPRSS2,
BLNK, GALNT7, CAPG, GZMA, TTC3, MYB, PLA2G4A, CHMP4A, CD52, ODC1, TSPAN4, HOXB2, RUNX1, TPM2, TNFRSF12A, PSAT1, SLC38A6
